Organism: Homo sapiens
Source: Harmonizome dataset Tahoe Therapeutics Tahoe 100M Perturbation Atlas
Set type: drug perturbation
Association: gene-drug perturbation associations by differential expression of gene following drug perturbation
Measurement: gene expression by RNA-seq

Increased expression (100):
- VCL (vinculin)
- RNF213 (ring finger protein 213)
- TLE4 (TLE family member 4, transcriptional corepressor)
- PRKCA (protein kinase C alpha)
- RIGI (RNA sensor RIG-I)
- SYT1 (synaptotagmin 1)
- RBMS3 (RNA binding motif single stranded interacting protein 3)
- MEIS2 (Meis homeobox 2)
- LGR5 (leucine rich repeat containing G protein-coupled receptor 5)
- ENAH (ENAH actin regulator)
- ZSWIM6 (zinc finger SWIM-type containing 6)
- MYO6 (myosin VI)
- STAT1 (signal transducer and activator of transcription 1)
- THBS1 (thrombospondin 1)
- BPTF (bromodomain PHD finger transcription factor)
- FMN1 (formin 1)
- ACTG1 (actin gamma 1)
- EIF2AK2 (eukaryotic translation initiation factor 2 alpha kinase 2)
- ANGPT1 (angiopoietin 1)
- PTPN13 (protein tyrosine phosphatase non-receptor type 13)
- SYNPO2 (synaptopodin 2)
- ANKS1B (ankyrin repeat and sterile alpha motif domain containing 1B)
- KMT2C (lysine methyltransferase 2C)
- LPIN1 (lipin 1)
- RET (ret proto-oncogene)
- FERMT2 (FERM domain containing kindlin 2)
- ZFAND3 (zinc finger AN1-type containing 3)
- HUWE1 (HECT, UBA and WWE domain containing E3 ubiquitin protein ligase 1)
- ARID5B (AT-rich interaction domain 5B)
- PARP14 (poly(ADP-ribose) polymerase family member 14)
- SP100 (SP100 nuclear body protein)
- MED13L (mediator complex subunit 13L)
- SCN9A (sodium voltage-gated channel alpha subunit 9)
- MBNL2 (muscleblind like splicing regulator 2)
- NFE2L1 (NFE2 like bZIP transcription factor 1)
- DNAH14 (dynein axonemal heavy chain 14)
- EEF2 (eukaryotic translation elongation factor 2)
- RAD51B (RAD51 paralog B)
- CLTC (clathrin heavy chain)
- RALYL (RALY RNA binding protein like)
- SLIT2 (slit guidance ligand 2)
- CYTH1 (cytohesin 1)
- PLPP1 (phospholipid phosphatase 1)
- TRIM25 (tripartite motif containing 25)
- EGR1 (early growth response 1)
- EXOC4 (exocyst complex component 4)
- TPM1 (tropomyosin 1)
- TIMP2 (TIMP metallopeptidase inhibitor 2)
- MAN1A1 (mannosidase alpha class 1A member 1)
- ITGA1 (integrin subunit alpha 1)
- PDZRN3 (PDZ domain containing ring finger 3)
- TANC1 (tetratricopeptide repeat, ankyrin repeat and coiled-coil containing 1)
- EP300 (EP300 lysine acetyltransferase)
- RBM39 (RNA binding motif protein 39)
- IMMP2L (inner mitochondrial membrane peptidase subunit 2)
- ERC2 (ELKS/RAB6-interacting/CAST family member 2)
- ZEB1 (zinc finger E-box binding homeobox 1)
- PCDH7 (protocadherin 7)
- SLC7A11 (solute carrier family 7 member 11)
- TARS1 (threonyl-tRNA synthetase 1)
- DIP2B (DIP2 acetate--CoA ligase B (putative))
- PTPRD (protein tyrosine phosphatase receptor type D)
- BCAS3 (BCAS3 microtubule associated cell migration factor)
- MBNL1 (muscleblind like splicing regulator 1)
- WDFY3 (WD repeat and FYVE domain containing 3)
- CREBBP (CREB binding lysine acetyltransferase)
- NFE2L2 (NFE2 like bZIP transcription factor 2)
- FAT4 (FAT atypical cadherin 4)
- MX1 (MX dynamin like GTPase 1)
- INTS6 (integrator complex subunit 6)
- RBMS1 (RNA binding motif single stranded interacting protein 1)
- MYO1E (myosin IE)
- TRIB2 (tribbles pseudokinase 2)
- CEP350 (centrosomal protein 350)
- BMPR2 (bone morphogenetic protein receptor type 2)
- TPST1 (tyrosylprotein sulfotransferase 1)
- AFF4 (ALF transcription elongation factor 4)
- SHOC2 (SHOC2 leucine rich repeat scaffold protein)
- LINGO2 (leucine rich repeat and Ig domain containing 2)
- DDX60L (DExD/H-box 60 like)
- ZFC3H1 (zinc finger C3H1-type containing)
- TENM4 (teneurin transmembrane protein 4)
- TLK2 (tousled like kinase 2)
- SMYD3 (SET and MYND domain containing 3)
- PHF3 (PHD finger protein 3)
- MBD5 (methyl-CpG binding domain protein 5)
- PCCA (propionyl-CoA carboxylase subunit alpha)
- SCARB2 (scavenger receptor class B member 2)
- BDP1 (BDP1 general transcription factor IIIB subunit)
- ANK2 (ankyrin 2)
- GNA13 (G protein subunit alpha 13)
- FHL2 (four and a half LIM domains 2)
- EXOC6B (exocyst complex component 6B)
- JMJD1C (jumonji domain containing 1C)
- IFIT3 (interferon induced protein with tetratricopeptide repeats 3)
- UBE2D3 (ubiquitin conjugating enzyme E2 D3)
- LOC102724023 (glutamine amidotransferase class 1 domain containing 3B)
- GPATCH8 (G-patch domain containing 8)
- AP2B1 (adaptor related protein complex 2 subunit beta 1)
- TRPM7 (transient receptor potential cation channel subfamily M member 7)

Decreased expression (100):
IGF2, AKAP12, GAPDH, NALF1, LSAMP, IGFBP3, GBE1, PTMA, STC1, MAP1B, NRG1, MAML2, PLAT, COL1A1, CEMIP, IGFBP5, TOP2A, RPS6, PITPNC1, NDRG1, RPTOR, FNDC3B, TANC2, HSP90AA1, DIAPH2,
SLC25A37, IER3, LRFN5, B3GALT1, RPL23, TMSB10, VGF, CD55, FN1, NREP, EXT1, DNM3, CRH, HMGA2, PACS1, FLT1, S100A9, AFF3, DLG1, DCAF7, RPS24, RPLP1, SLC2A3, HSPA5, PTPRE,
RPL34, ZCCHC7, DDX1, RPL32, PSD3, ZFP36L1, STXBP5, RPS19, HNRNPA2B1, DDX56, EPAS1, CENPF, LIMCH1, BIRC6, CDH13, SCG2, TPT1, ZFHX3, SAMD5, SLC39A11, KCTD16, FAM162A, SOX4, S100A6, TEAD1,
ANTXR1, PCNX1, UBR5, KLHL13, ERRFI1, MDGA2, VIM, VCAN, SETBP1, FNDC3A, PTGS2, GAB2, POFUT4, PHLDA1, COL4A5, PRKG1, CAMK1D, RBPJ, MTHFD1L, RPL8, HMGA1, RAI14, TIMP1, RPS14, PALM2AKAP2

Gene list: Encorafenib_CHP-212
Encorafenib perturbation in CHP-212 cell line (Tahoe Therapeutics)
